GSE235587 2 V 1 MITOXANTRONE HUMAN
Homo sapiens, Enrichr library RummaGEO DrugPerturbations 2025

Study: GSE235587
Set type: genes differentially expressed after treatment with a drug or compound
Resource: https://rummageo.com/

Up-regulated or higher (1671):
AADACL4, AAK1, AAMDC, ABAT, ABCA13, ABCC10, ABCD1, ABCD3, ABCG2, ABHD10, ABHD17B, ABHD4, ABHD8, ABI1, ABL2, ABLIM1, ABTB2, ACAA1, ACAD10, ACAD11, ACBD7, ACE2, ACER3, ACKR3, ACSF2,
ACSL5, ACTBL2, ACTN1, ADA, ADAM21, ADAMTS14, ADAMTS17, ADAMTS6, ADARB1, ADAT1, ADCY10, ADD3, ADGRG2, ADGRG6, ADI1, ADPRHL1, ADRB2, ADSS1, AFAP1, AFF1, AGL, AGPAT2, AHDC1, AHNAK, AHNAK2,
AK1, AKAP12, AKAP6, AKAP8L, AKIRIN1, AKT1, ALAS1, ALDH1A3, ALDH4A1, ALKBH1, ALPG, ALPK1, ALPP, ALS2, AMMECR1, ANAPC13, ANAPC5, ANGPTL4, ANGPTL7, ANK1, ANKRD13A, ANKRD18A, ANKRD2, ANKRD33B, ANKRD34A,
ANKRD34B, ANLN, ANO2, ANOS1, ANXA11, AOX1, AP1B1, AP2A2, AP2M1, AP3M1, AP4E1, APBB1, APCDD1L, APH1B, APLP2, APOBEC3B, APOBEC3C, APOL1, APOL2, APOL3, APOL6, APOLD1, AQP4, AQP6, ARF3,
ARF4, ARFGAP1, ARG2, ARHGAP10, ARHGAP27, ARHGAP29, ARHGAP9, ARHGDIB, ARHGDIG, ARHGEF10, ARHGEF28, ARHGEF3, ARHGEF37, ARK2N, ARL4C, ARL4D, ARL6IP1, ARMH4, ARNT2, ARPC1B, ARPC2, ARRB1, ARRDC4, ARX, ASB6,
ASMTL, ASPHD1, ASRGL1, ATF3, ATG13, ATG2A, ATG4A, ATL1, ATOSA, ATOSB, ATOX1, ATP10D, ATP1A2, ATP1A3, ATP1B3, ATP2A3, ATP2B4, ATP2C1, ATP6V0A4, ATP6V0D1, ATP6V1B2, ATP6V1C1, ATP6V1C2, ATP6V1D, ATP6V1F,
ATP8B1, ATXN1L, AVPI1, AZGP1, B2M, B4GALT4, BACH2, BAG3, BAG4, BAIAP3, BAMBI, BASP1, BBLN, BBS12, BBS4, BCAR1, BCAR3, BCL10, BCL2L12, BCL6, BCO2, BCORL1, BDH2, BFSP1, BID,
BIK, BIN1, BIN2, BIRC3, BLCAP, BLNK, BMAL2, BMP1, BMP2, BMP4, BMPER, BNC1, BORCS7, BORCS8, BPGM, BRIP1, BRK1, BSCL2, BTG1, BTG4, BUB1B-PAK6, C10orf88, C14orf132, C1orf116, C1S,
C2CD3, C2CD4C, C2orf81, C3orf52, C3orf70, C4orf46, C5orf24, C9orf43, CABLES1, CABP7, CACNA1C, CACUL1, CALCOCO1, CALD1, CALHM3, CALM3, CAMK2B, CAMK2G, CAMK2N1, CAPN5, CAPN8, CARD10, CARMIL1, CASP1, CASP10,
CASP2, CASP9, CASZ1, CAVIN1, CAVIN2, CBL, CBX5, CCDC116, CCDC186, CCDC24, CCDC28B, CCDC32, CCDC69, CCDC80, CCL26, CCM2, CCN2, CCN5, CCNB2, CCND2, CCNK, CCNYL1, CD1D, CD24, CD33,
CD47, CD59, CD68, CD82, CD86, CD9, CDA, CDC20, CDC25C, CDC34, CDC37, CDC42EP3, CDC50A, CDCA2, CDCA3, CDH24, CDK1, CDK5, CDKL5, CDKN3, CDPF1, CDR2L, CEACAM1, CECR2, CEMIP,
CENPU, CEP126, CEP170B, CEP19, CEP70, CEP76, CERCAM, CFAP45, CFAP58, CFH, CFL2, CGB8, CGN, CHMP4B, CHMP5, CHPF2, CHRNA4, CHRNA6, CHRNB1, CHST11, CIDEC, CIMAP1C, CITED2, CKMT1B, CLDN1,
CLDN14, CLMN, CLSTN1, CLSTN3, CLTCL1, CLTRN, CLU, CMKLR2, CNGB1, CNKSR3, CNN1, CNST, CNTNAP2, COBL, COL12A1, COL15A1, COL16A1, COL1A1, COL6A1, COL8A2, COLGALT1, COPS8, COQ10A, COQ10B, COTL1,
COX14, CP, CPA4, CPEB3, CPEB4, CPNE1, CPNE7, CPTP, CRABP1, CREB5, CREG2, CREM, CRIPT, CRISPLD1, CRLF2, CROT, CRTAC1, CRY1, CRYM, CSPG4, CSRNP1, CSRNP2, CSRP1, CSRP2, CSTB,
CTAGE8, CTNNAL1, CTSA, CTSB, CTSF, CTSH, CTSV, CTTNBP2NL, CUL4B, CXADR, CXCR4, CXXC1, CYB561A3, CYB561D2, CYB5D2, CYBRD1, CYFIP1, CYP19A1, CYP2J2, CYTH3, DAAM1, DACT1, DAPK3, DBNDD2, DCLK1,
DDA1, DDAH1, DDIAS, DDX20, DDX25, DECR2, DEDD2, DENND10, DENND3, DENND5B, DEPDC1, DEPDC7, DERA, DGCR6L, DGKZ, DHH, DHRS1, DHRS3, DHRS9, DHTKD1, DKK1, DLC1, DLGAP3, DLGAP4, DLX3,
DMBT1, DMD, DMRT1, DMXL2, DNAAF10, DNAH10, DNAH9, DNAJB2, DNAJB4, DNAJB5, DNAJC15, DNAJC22, DNAJC28, DNM1, DOCK8, DPF1, DPF3, DPYSL5, DRAM1, DRC7, DRD2, DSEL, DUOXA2, DUSP14, DUSP19,
DUSP4, DUSP5, DUSP6, DYNC2LI1, DYNLT1, DYSF, DZANK1, DZIP3, EAF1, ECE1, ECHS1, ECM1, EDARADD, EDN2, EEF1A2, EEPD1, EFCAB14, EFHD2, EFNA1, EGFL6, EGFL7, EGLN3, EHD1, EHD2, EHD4,
EHHADH, EID3, EIF4EBP2, EIF6, ELAVL2, ELF3, ELFN1, ELFN2, ELMO1, ELOA, ELOF1, EMC1, EMID1, EMILIN2, EMP3, EN1, ENC1, ENKUR, ENPP1, ENPP2, ENPP5, ENTREP1, EPAS1, EPB41L2, EPHB3,
EPPK1, ERBB3, ERCC6, ERO1B, ERRFI1, ERVH48-1, ETFRF1, ETNK2, ETS1, ETV5, ETV7, EVPL, EZR, F2R, F3, FAABTP, FAIM, FAM107B, FAM110A, FAM110C, FAM111A, FAM117A, FAM13B, FAM171B, FAM174C,
FAM220A, FAM222A, FAM222B, FAM25G, FAM53C, FBLN5, FBN1, FBXL13, FBXL18, FBXO32, FBXO44, FEM1C, FERRY3, FGD4, FGF1, FGF18, FGFBP1, FGFR3, FGL1, FIBCD1, FKBP1A, FLG, FLNB, FLRT3, FLVCR2,
FN1, FNDC3B, FNIP2, FOLR2, FOSB, FPGT-TNNI3K, FRMD4A, FRMD5, FRMD8, FRMPD4, FRYL, FXYD3, FZR1, GAB2, GABARAPL1, GABARAPL2, GABBR2, GAD1, GAK, GALNS, GALNT12, GALP, GAS7, GASK1B, GAST,
GATA2, GATA6, GBA1, GBP1, GBX2, GCAT, GCH1, GCNT2, GCNT3, GDA, GDF11, GDI1, GDPGP1, GEN1, GFOD1, GFRA3, GGH, GGTLC1, GGTLC2, GGTLC3, GHDC, GJA3, GJB3, GJB5, GLCCI1,
GLCE, GLIPR1, GLIPR2, GLMP, GLP2R, GLRX, GLS2, GLUL, GM2A, GMIP, GMPPA, GMPR, GNAI2, GNB4, GNG2, GNS, GOSR2, GPC4, GPR137B, GPR137C, GPR155, GPR17, GPRASP2, GPRC5A, GPRC5B,
GPRC5D, GRAMD1C, GRAP2, GRB2, GREM2, GRIN2B, GRN, GRPR, GSN, GSTK1, GSTM2, GSTT2, GTPBP8, GUCA2B, GUF1, GUK1, GYG1, H1-2, H2AC11, H2AC19, H2AC6, H2BC11, H2BC12, H2BC4, H2BC5,
H3C7, H4C15, HADHB, HAP1, HAPLN3, HAS3, HAVCR1, HBA1, HBEGF, HCN4, HDAC1, HDAC9, HEBP1, HEG1, HELZ2, HERC4, HERC6, HES2, HHLA2, HIVEP2, HIVEP3, HLA-A, HLA-C, HLA-DMB, HLA-DRB1,
HMCN1, HMGCL, HMOX2, HOGA1, HOXA1, HOXC13, HPCAL4, HPRT1, HPS5, HRNR, HS3ST6, HSF2BP, HSH2D, HSPA1L, HSPB2, HSPB3, HTR7, HYAL3, HYCC1, HYDIN, IBA57, ICAM1, IDH2, IDH3B, IFFO2,
IFI27L2, IFI6, IFIT1, IFIT2, IFIT3, IFIT5, IFNGR1, IGF2, IGFBP2, IGFBP3, IGFBPL1, IGFL1, IKBKE, IKZF1, IL1R2, IL1RAP, IL1RN, IL31RA, IL32, IL7R, ILDR2, IMPA1, INAVA, INHBA, INKA1,
INKA2, INPP1, INPPL1, INTS5, INTS6, IPCEF1, IPO13, IQSEC3, IRF1, IRF3, IRS4, ISG15, ISG20, ISM2, ITGA1, ITGA2, ITGA2B, ITGA5, ITGA6, ITGA7, ITM2C, ITPR1, JAK1, JAM3, JCAD,
JPH2, JPT1, JPT2, JUN, KAT2A, KCNA6, KCNG3, KCNIP1, KCNJ12, KCNK9, KCNMA1, KCNQ2, KCTD10, KCTD11, KCTD5, KDELR2, KDELR3, KDM1B, KDM5B, KIAA0825, KIAA0930, KIF13B, KIF20A, KITLG, KLF4,
KLF6, KLHDC10, KLHDC7A, KLHL21, KLHL6, KLHL7, KLK10, KLK5, KLK6, KLK8, KMO, KNG1, KPNA2, KPRP, KRABD3, KRT18, KRT23, KRT32, KRT37, KRT4, KRT75, KRT8, KRTAP2-3, KRTAP3-1, KSR1,
KSR2, L1CAM, LACC1, LACTB, LACTB2, LAMA2, LAMA4, LAMB3, LAMC2, LAMP2, LAMP3, LANCL2, LARP4, LASP1, LATS2, LCE1C, LCE1E, LCE1F, LCE7A, LDLRAD1, LEFTY2, LEPROTL1, LGALS3, LGI2, LGI3,
LGMN, LHX4, LIAS, LIMA1, LIMS2, LIPH, LMCD1, LMO2, LMO7, LNX2, LOXL2, LPAR5, LPXN, LRATD1, LRGUK, LRRC15, LRRC17, LRRC8A, LRRC8E, LRRK1, LRRN4, LTA, LUZP1, LY6E, LYLDT1,
LZTS3, MAB21L4, MACF1, MAFF, MAFK, MAN1A2, MAP1B, MAP1LC3A, MAP1LC3B, MAP2K1, MAP2K2, MAP2K3, MAP3K13, MAP4K4, MAP6, MAP6D1, MAPK8IP2, MAPRE1, MAPRE2, MARCHF10, MARVELD1, MAST2, MBD1, MBNL2, MC3R,
MCCC2, MCOLN3, MED12L, MED15, MED20, MED24, MED29, MED31, MEF2A, MELTF, MEST, METTL22, MFGE8, MGLL, MGME1, MGST3, MICALL2, MICB, MICOS10-NBL1, MIEF2, MISP, MITF, MKNK1, MLC1, MLF1,
MMP17, MMP2, MMP24, MMP24OS, MMP7, MOAP1, MOGAT2, MOSPD1, MPG, MPP2, MPV17, MPZL2, MRPL55, MRPS11, MRPS34, MRPS6, MSMB, MSX1, MSX2, MT1X, MT2A, MTFR2, MTHFR, MTOR, MTSS1,
MTSS2, MTURN, MUC12, MUC13, MUC3B, MVP, MXD1, MYBL1, MYBL2, MYH8, MYL2, MYL6B, MYLK, MYO10, MYO1B, MYO1E, MYO3B, MYO6, MYPN, N4BP1, NABP1, NACAD, NAGK, NANOS1, NANS,
NAT8, NATD1, NBPF10, NBPF14, NBPF19, NBPF20, NBR1, NCAPG, NCDN, NCEH1, NCKAP5L, NCLN, NCOA7, NCR3LG1, NCS1, NDFIP2, NDRG1, NDUFA2, NDUFA8, NDUFB2, NDUFB3, NEDD4L, NEK2, NEK9, NETO2,
NEU3, NEURL1, NFASC, NFATC2, NFATC2IP, NFKB2, NGB, NGFR, NHERF2, NINJ2, NIPA1, NIPAL1, NIPAL3, NKD1, NKX1-2, NLK, NLRP1, NLRP5, NMRAL1, NOCT, NOL6, NOP10, NOSIP, NOTCH2, NOTCH2NLB,
NPC2, NPEPL1, NPPB, NPPC, NPRL3, NPTXR, NR4A1, NR4A3, NR5A2, NREP, NRP1, NSF, NSMF, NT5C1B-RDH14, NT5C2, NT5DC2, NT5DC3, NTAN1, NTF3, NUAK2, NUDT19, NUMB, OAS1, OAS2, OAT,
OGA, OGDH, OLFML1, OLFML2A, OLFML2B, OLR1, OPRL1, OPTN, ORMDL2, ORMDL3, OSBP2, OSBPL2, OSBPL3, OSGIN2, OSR2, OST4, OSTF1, OTOGL, OTUB2, OTUD1, OTUD5, OTULINL, OXCT1, P2RX6, P2RX7,
P2RY1, P3H1, P3H2, P4HA2, PABIR2, PACSIN1, PADI1, PADI2, PADI3, PAG1, PAIP2B, PALM, PALM2AKAP2, PALS1, PAPSS2, PAQR7, PARD6A, PARL, PARVA, PBDC1, PBLD, PBXIP1, PCDH10, PCDH18, PCMTD2,
PCSK1, PCSK6, PDCD1LG2, PDK2, PDLIM2, PDXK, PDZD11, PDZD2, PEA15, PEAK1, PERP, PEX6, PFDN1, PFKFB2, PGAP1, PGM2L1, PHEX, PHLDB1, PHTF1, PHYHIP, PI16, PIGM, PIH1D2, PIK3R3, PIM2,
PIMREG, PINK1, PIP4K2C, PIP5K1C, PITRM1, PIWIL1, PKD1L1, PKD1L2, PKP1, PLA2G4F, PLAAT4, PLAGL1, PLAT, PLB1, PLCXD2, PLEC, PLEK2, PLEKHA6, PLEKHA7, PLEKHB2, PLEKHG7, PLEKHH1, PLEKHH2, PLEKHM1, PLEKHM2,
PLEKHO2, PLIN3, PLK2, PLPP4, PLPPR2, PLS1, PMEL, PMPCA, PMS2, PNKD, PNMA2, PNPLA2, PNPLA3, PNPO, POFUT1, POFUT2, POLE4, POLR2A, POLR2F, POLR2K, POLR2L, PON2, PPIC, PPL, PPM1B,
PPM1H, PPM1N, PPME1, PPP1R13B, PPP1R14C, PPP1R2, PPP2R2B, PPP2R5B, PPP3CA, PPY, PRAG1, PRB4, PRCP, PREPL, PREX1, PRICKLE1, PRICKLE2, PRKAA2, PRKACB, PRKCG, PRKCSH, PRKN, PROCR, PROS1, PROSER2,
PRR13, PRR5L, PRRG1, PRRG4, PRSS23, PRXL2A, PSAPL1, PSCA, PSD4, PSEN1, PSG8, PSME2, PTAFR, PTDSS1, PTGER4, PTGFRN, PTK2B, PTPN1, PTPRH, PTTG1, PXDC1, PYDC1, PYGL, QSOX1, RAB11FIP1,
RAB11FIP5, RAB13, RAB29, RAB2B, RAB30, RAB5B, RAB5C, RAB6B, RAB7B, RAB8B, RABGAP1L, RABGEF1, RABIF, RAD21L1, RAD51AP1, RAET1G, RANBP6, RAP1A, RAP1B, RASGRP2, RASSF1, RASSF3, RASSF6, RASSF7, RBKS,
RBM27, RBM38, RBMS2, RBPMS, RCAN1, RDH16, RECQL, REEP1, REEP6, RELB, RELT, RET, RFLNB, RFWD3, RFX8, RGL2, RGS19, RHOBTB1, RHOC, RHOD, RHOU, RHPN2, RIC8A, RIDA, RIGI,
RIMBP3, RINT1, RIOK3, RNASE7, RNASEL, RND3, RNF103, RNF11, RNF111, RNF114, RNF181, RNF19B, RNF20, RNF43, RNFT1, ROMO1, RORA, RRAS, RRAS2, RRM2, RUNDC3A, RUSC2, RYBP, RYR2, S100A13,
S1PR1, SAA2, SACK1D, SAMD12, SAMD8, SAMD9, SAMHD1, SAR1A, SARAF, SASH1, SAV1, SAXO2, SAYSD1, SBDS, SCAMP5, SCGB1D1, SCHIP1, SCN2A, SCNN1B, SCNN1G, SDC2, SDC4, SDCBP, SDF2, SDSL,
SEC14L2, SEC22B, SEC61A2, SECISBP2L, SECTM1, SELENOM, SELENOW, SEMA7A, SEPTIN3, SEPTIN6, SERINC2, SERINC3, SERPINA9, SERPINB6, SERPINB7, SERPINE1, SERPINH1, SERTAD1, SERTAD2, SERTM1, SFR1, SFRP4, SFTPA2, SFXN3, SFXN5,
SGCZ, SGK1, SH2D4A, SH3BGRL3, SH3PXD2B, SH3TC2, SHC1, SHISA2, SHISAL1, SIK3, SIN3B, SIRPB2, SIRT1, SIX2, SKAP2, SKIC2, SLAMF9, SLC10A3, SLC11A1, SLC12A5, SLC12A6, SLC16A1, SLC16A12, SLC22A17, SLC25A17,
SLC25A20, SLC25A21, SLC25A30, SLC25A35, SLC25A4, SLC25A48, SLC27A2, SLC28A3, SLC29A4, SLC2A11, SLC2A3, SLC31A2, SLC35A5, SLC38A3, SLC41A1, SLC43A2, SLC45A3, SLC50A1, SLC52A3, SLC6A2, SLC6A4, SLC7A7, SLC9A1, SLC9A4, SLC9C1,
SLITRK6, SLTM, SMAD3, SMAGP, SMG5, SMIM14, SMIM29, SMPD1, SMPDL3B, SMTN, SMUG1, SNAI2, SNAP23, SNAP29, SNAPC1, SNAPC2, SNAPC4, SNRNP25, SNRPA1, SNX12, SNX33, SOCS4, SORBS1, SORT1, SOWAHB,
SOX13, SOX6, SOX9, SP100, SP8, SPAG1, SPATA31H1, SPCS3, SPHK1, SPINK2, SPINK6, SPOCD1, SPOCK1, SPRING1, SPRR5, SPRY3, SPRYD4, SPTAN1, SRC, SRPX2, SRRM2, SSC4D, ST3GAL5, STARD13, STAT1,
STAT3, STIL, STK10, STK17B, STK26, STOM, STOX1, STOX2, STRADA, STX11, STX3, STX7, STXBP6, SUGCT, SULT2B1, SUPT5H, SUPT7L, SWI5, SYAP1, SYDE1, SYK, SYN1, SYNJ1, SYNJ2, SYNJ2BP,
SYNPO, SYNPO2, SYSRN, SYT16, SYT17, SYT3, SYT7, SYTL2, SYTL3, TAF4B, TAF9, TAGLN2, TANC2, TAX1BP3, TBC1D10A, TBC1D13, TBC1D7, TBKBP1, TCAIM, TCF7L1, TCP11L1, TCTA, TDRD7, TDRD9, TDRKH,
TENT5A, TENT5C, TESC, TESK2, TEX14, TEX15, TEX261, TFAP2C, TFCP2L1, TFDP2, TGFB2, TGFBI, THAP10, THSD1, THY1, TIAM1, TICAM1, TIMP1, TIMP2, TIMP3, TINCR, TIPARP, TIPIN, TJAP1, TJP1,
TJP2, TLE4, TLL2, TLR3, TLR6, TM2D2, TMBIM1, TMC3, TMCC2, TMCC3, TMED5, TMED7-TICAM2, TMEM102, TMEM125, TMEM132A, TMEM138, TMEM144, TMEM14A, TMEM167A, TMEM179, TMEM182, TMEM229B, TMEM255A, TMEM263, TMEM40,
TMEM45A, TMEM54, TMEM59, TMEM86A, TMOD1, TMPRSS11E, TMPRSS7, TNFAIP1, TNFAIP2, TNFAIP8L2-SCNM1, TNFRSF21, TNFSF15, TNFSF8, TNNC1, TNNI3, TNNT2, TNPO1, TNS4, TOB1, TOB2, TOMM5, TOR1AIP1, TOR1AIP2, TOR1B, TP53,
TP53I11, TP53I3, TP53INP2, TPD52L2, TPGS2, TPMT, TPRG1L, TPRN, TPST1, TRAF3IP2, TRAFD1, TRAK2, TRAM2, TRAPPC6B, TRIB1, TRIM22, TRIM36, TRIM45, TRIM59, TRIML2, TRNP1, TROAP, TRPC1, TSACC, TSC2,
TSC22D2, TSC22D4, TSPAN10, TSPAN13, TSPAN2, TSPAN5, TSPAN9, TTC14, TTC39C, TTLL10, TTLL7, TTPAL, TTYH2, TUBA1C, TUBA4A, TUBB2A, TUBB3, TUBB4A, TUBB4B, TUBB6, TUBD1, TUFT1, TWSG1, TXK, TXNDC17,
TXNIP, TYSND1, UAP1, UBA7, UBALD2, UBAP2, UBE2D4, UBE2V1, UBFD1, UBL3, UBL7, UBR1, UBTD1, UCP2, UFC1, UGCG, UGP2, UHMK1, UNC80, UQCC5, URB1, USB1, USP11, USP18, USP2,
USP53, VAMP1, VAMP5, VAMP7, VAMP8, VASN, VAT1, VCPIP1, VDR, VIM, VOPP1, VPS18, VPS37B, VSIR, VTA1, VWA5A, VWA7, VWF, WBP1L, WDCP, WDFY1, WDR1, WDR26, WDR27, WDR44,
WDR47, WDR77, WFS1, WIPI2, WNK2, WNT3A, WNT7A, WNT7B, WNT9A, WWC1, WWTR1, XCR1, XDH, XKRX, YKT6, YPEL2, YPEL3, YPEL5, YTHDF3, YWHAH, ZBED11, ZBED2, ZBTB44, ZC2HC1C, ZCCHC17,
ZCCHC24, ZDHHC9, ZFHX2, ZFYVE1, ZMAT3, ZMAT5, ZMYND15, ZNF106, ZNF107, ZNF275, ZNF365, ZNF425, ZNF488, ZNF589, ZNF860, ZNFX1, ZSCAN2, ZSWIM3, ZSWIM6, ZW10, ZYX

Down-regulated or lower (1256):
CTSL, AIFM2, LRRN2, KPNB1, XXYLT1, ITGA3, ALDH3A1, RBMX, EIF4E3, BRD7, SEC24D, TOR3A, PHF20L1, APEH, LHX9, VPS36, PXYLP1, DPY19L1, PPIG, PRMT3, PIGU, EXOSC8, C1orf174, CTDNEP1, DMWD,
ZC3H11A, TCF12, PCF11, UBA5, PARD3B, PRP4K, CCDC12, NAF1, SLC9D1, ARHGDIA, PTK2, FUCA1, RAP1GAP, XPO7, CTDSP2, CSNK2A2, ZNF160, TARDBP, TDRD3, CHTOP, HDAC2, SOAT1, LSM14B, EEA1, NSD3,
PIK3CA, VEZF1, TAFA5, SIN3A, PBX1, PTMS, COMMD3-BMI1, PARP6, DAND5, FOXN2, GALNT18, UQCC3, DTWD2, TCAF1, TBL1X, ZNF449, NAP1L4, MIPEP, SEPTIN9, YTHDF2, NQO1, DYM, FIGNL1, ANP32A, ZNF12,
UBE2D3, CITED1, ENSA, PIGO, DEAF1, NMNAT3, DCUN1D4, TRAP1, KNOP1, DMRTA1, EPB41, PMM2, USF2, UTP20, TRIQK, NUP85, ACTMAP, EML2, CDK2AP2, SYPL1, TFB1M, CRMP1, ILRUN, NOB1, EIF2AK2,
ADSS2, PRDX1, CUTC, ABRAXAS1, ZNF791, HIBADH, CPNE3, PHC1, CCDC107, LRRC8D, FEN1, SETDB1, XPC, CYP26A1, ALDH5A1, IBTK, ZNF337, SLX1A, TIAL1, MFSD6, ICE1, CCDC3, EPRS1, HSP90AB1, TMEM268,
CHMP2A, ARAP3, COG2, SYNGR2, SPG21, NAB2, NSMCE4A, EXOC4, SYNCRIP, MRPL4, SRSF10, CIBAR1, GOLM2, RNF123, FXR1, PPP1CB, DHX29, CSNK1G3, ZNF287, ATP5F1A, INHBE, PDE5A, RAB31, ITFG1, TBL1XR1,
EPHB2, PTMA, PLXDC2, NEFL, PPP3CA, JMJD8, FAM76B, CAMKK1, ZNF639, AMER1, ERCC6L2, CORO2A, MSL2, ARID2, PARD3, LYPD1, TMPO, SRSF4, CFAP97, ZNF48, MIOS, MAT2A, P4HTM, DLAT, PRR14,
ZBTB8A, CIRBP, ID3, MTA2, SREK1, TMEM147, MTFR1L, MACROD1, SYTL1, PRKAR2A, LARS2, API5, SUMO2, TRAPPC9, GNAZ, PTBP3, TTC27, CCND3, DHODH, KCTD15, ABCB10, YWHAG, MAPK9, USP39, FBXW4,
ZNF776, ROGDI, ADAMTS16, HDAC7, FEZ2, THOC6, LEMD2, RPIA, VPS28, CAPN7, TOX, INVS, CEBPG, KIF3B, CEND1, AFTPH, CTCF, SPG11, RAN, ZMYND11, LIN7A, MTRFR, HNRNPA2B1, TDP2, OMA1,
MARK1, TTF1, USP21, SLC2A8, SERBP1, POLI, SRSF7, NT5C, SMCO4, COL26A1, ZNF180, VAPA, GPD1L, SGF29, CAV2, CERS4, TSHZ1, NUP153, TTC19, TLK1, ZFP91, ZNG1A, PTOV1, PRR3, RAB12,
OTUD3, SMC5, HNRNPUL1, TMED10, RBM17, APIP, WAC, SAE1, AARS1, H2AZ1, SUV39H1, SRI, SBSPON, HNRNPH1, UFL1, ZBED3, ZBTB22, SOCS2, HNRNPA1, MAPK3, NMT1, CBFB, AKR1C2, PELI3, TOP6BL,
MTREX, NACA, SLC44A1, U2AF1, CD99L2, SNRNP48, DDX3X, LLGL1, CDK14, VWA8, ZNF202, KTN1, ZBTB41, HNRNPD, NFYA, BRIX1, B3GNT5, FDXACB1, ACBD6, EFL1, NDUFS2, BIN3, SERGEF, ATXN7L3, SHLD2,
ADGRA3, KDELR1, DNAJC17, DCAF1, WDR33, DBNL, WDR82, TXN2, DNAJB12, EIF2S3, TCF7L2, DCLRE1A, ADAP1, SHPRH, CNOT9, MMS19, RNF130, ITSN2, NEBL, ZNF33A, PDS5A, RDX, PAXIP1, SYNGAP1, PSMD11,
NFE2L2, UBXN4, GPKOW, ZNF134, SPIDR, PPP4R3B, BAG1, GNB1, DDX17, MTDH, RBM39, DYNC2I2, PAFAH1B3, SLC37A4, PRRC1, GALNTL6, DOLPP1, RAD23B, FASTKD4, RAB33B, MRPL19, TCF25, NAA15, TIMELESS, KLF13,
MRRF, KCTD18, ESD, STX17, SNX17, TAB1, SOX2, PTPRN2, SH3D19, ERCC3, ZHX1, DNAJC21, HDGFL3, CPNE1, HSPH1, SCYL1, MAT2B, BST2, HOOK2, MLST8, SAMD11, HNRNPK, TP63, ZNF250, NXN,
NTRK2, DFFB, RAB1A, PPP1R14B, ZBTB14, MIA3, FAM20B, SP3, BTBD2, BUD13, VPS26C, EEFSEC, HMGB3, ASF1A, PIR, ZNF638, NUCKS1, CC2D1B, CNOT3, MTHFD1L, ADGRL3, SSBP2, PPM1A, SESTD1, SMAD4,
STK39, BACC1, TRIM4, RNF139, NT5DC1, CERS6, UBE2R2, PDE9A, DNAJC18, ADCK2, RHOT1, MAPK12, EGFL7, ARGLU1, ECPAS, LTV1, SAMD1, BLOC1S4, ARHGAP18, IKBKB, LDHD, IQGAP2, SEC63, GRTP1, MRPS34,
ZBED5, JMJD7, PTPN18, CASK, SNCG, RSRC2, NOA1, RCC2, ALDH3B1, CDCA4, R3HCC1, RFFL, NRBP1, SEC22C, SOX21, INO80, E2F4, HSD17B4, LRP8, XRCC6, HDDC3, QPCTL, FOXP1, PMEPA1, IFT140,
EIF2B5, HSPA4L, METAP1, FCHSD2, FANCI, TENM4, BEX3, SIX1, ZNF558, ANKRD13D, COA1, PSMA1, RAD21, RUSF1, NOM1, SLC39A11, ATF6B, MRPL34, IFT74, EIF4E, PRPF38B, PSMC5, THAP11, TIMM44, SLC6A9,
THAP12, ANKRD27, GATD1, TELO2, GPBP1L1, RPGR, LFNG, RCC1, GLT8D1, WASHC5, DALRD3, PPARA, TBC1D5, DTNB, CXorf38, XRCC5, NHLRC2, BRD9, TCERG1, C19orf12, PCBP2, CNOT2, SLC4A1AP, PDHB, TOMM70,
RNF220, BCL2L13, MBNL1, LONP2, NDUFA5, PRKAR1A, FLRT2, PAICS, CARM1, ATP1B1, UVRAG, NOP53, UBE2E3, TBCA, MAP3K20, PHB2, DNAAF5, CDKN1B, RNF169, TMEM107, CUL9, EHMT2, NSMCE3, SLC48A1, NUP54,
CMTM8, FER, BLMH, PYROXD1, ZRANB3, PSMB6, HAGH, TAFAZZIN, CEP72, SART3, PEMT, NECAB2, RMND5B, CYP4F11, MKKS, GABPB1, SH3GLB2, SENP7, CYP51A1, PTPRZ1, SRSF1, AKR1B10, ZNF507, TLK2, TSEN15,
RARG, MCRS1, GARS1, MARVELD2, NONO, SLC25A22, ZNF549, METTL5, PIK3CB, HMOX1, WDR83OS, DLX6, ADAM23, PEX2, MTAP, CHD9, STAT6, FTL, RNF217, KREMEN2, ARTN, HNRNPR, KLC3, NBPF15, FGFR2,
RPH3AL, MRPL48, UBE3A, SPART, GPAT3, POLD3, ZNF532, PPP1R26, EML1, SKIC3, YARS1, SEC23A, ANP32B, AK1, GCLM, EML3, APPL1, TFAP4, C2orf68, NUP58, DCPS, EIF4G2, UXT, RABEP1, TMLHE,
PLGRKT, SFI1, ST3GAL3, PDGFC, CEP120, SFXN2, RNF144A, CDYL, CCNI, TRIP6, ZNF768, TASOR, EIF2A, RALGPS1, TERF1, MCM7, MPND, UBE2L3, WWC3, ADGRL2, TNFRSF1A, NRAS, PNKP, TIMM13, RABL2B,
NAP1L1, GABPA, TLL1, EIF2B4, TTC39B, GAPDH, BCL7A, NFIB, LSM14A, MRPL12, NCOA5, NRM, SLIT3, ATPAF1, RAB28, CLASP2, SRSF2, H2AZ2, SIPA1L1, TAF6, TTC13, ZNG1B, UBXN6, SACK1B, CFDP1,
PCYOX1L, TCF20, GTF2IRD1, VEGFA, ZKSCAN2, AAAS, ATP6V1B1, GOLIM4, VPS37C, ILF3, FLOT1, SMC3, TANGO6, GOLGA1, FUBP1, PCDHB16, PKP4, TSPAN18, FAM199X, SLC38A1, HERPUD1, HNRNPL, RRAGB, CEP20, YWHAZ,
HDAC6, HNRNPA3, CHURC1-FNTB, CNDP2, MIS18BP1, DARS1, METTL15, ZCCHC8, DPAGT1, ALDH16A1, SLC29A2, THSD4, PAWR, ATP11C, GALNT10, UBR7, GINS3, SUCLG2, ACIN1, CWC27, SAAL1, CDK4, ST6GAL1, LUC7L3, PLEKHJ1,
MRPL38, SOCS5, SUDS3, LNX1, NARS2, LONP1, TRIM37, ADNP, SMG9, VPS9D1, DDX39B, MTFP1, NFKBIA, PFKM, KAT5, GNB1L, METAP2, WASHC3, RSAD1, AKR1C3, SLC25A24, DDX46, CTDSP1, GPT2, MRI1,
SLC35B4, NME6, HMGB1, MDM4, MARK3, SBF2, RPL22, BMPR1A, SLC25A13, APPL2, OARD1, BCL2L2, ZNF25, TUBGCP4, S100A11, AGO4, SEPTIN10, KCTD3, TMEM129, EPOR, ACBD5, CHCHD4, SLMAP, ZC3H14, ATF4,
HSPA9, PNN, NUBPL, NPEPPS, RAB40C, VDAC1, MUSK, PLCB1, NSD2, ACAD9, SIRAL2, EMC2, RBM26, CIART, TAF1, ZNF174, SCN9A, SOX12, EGR1, ARHGAP35, TKFC, ATE1, ACO2, HMGXB4, FBXO17,
CEP95, WSCD2, NR3C1, COQ8B, TADA3, SLC25A6, TTF2, CWC22, DVL2, OGDHL, METTL16, ZNF496, TFDP1, ETF1, NAA20, GLOD4, C17orf75, HNRNPDL, LRP1B, ALG12, UBTF, REV1, PODXL, PTPRG, RBMS3,
FANCG, MAPK6, TMTC2, PCBP1, MIMS2, THADA, KLHDC2, SMARCE1, TBCE, RABL2A, SLC25A10, ERLIN2, NCOR1, SREBF1, KIF7, FEM1B, PSIP1, FBXL17, SLC25A15, RNF138, PTGES3, MAZ, PDAP1, PCIF1, PHF2,
PAQR4, TXNDC5, NASP, TUT4, ATP5MC2, TRA2B, SLC25A37, AKR1A1, ELMO2, PCNP, XIAP, UAP1L1, SDC1, NUP50, TMEM231, RFC4, UBE2I, NADK2, SPARCL1, RPL15, THAP4, BLVRA, TOPBP1, TRMT10A, ATXN7L3B,
ZNF551, EEF2KMT, CCDC34, GLI1, LRRC41, IMPDH2, LBR, SF3B1, CTBP2, P3H4, CUL1, TYMS, DIS3L2, UBL4A, N4BP2, DDX39A, STEAP3, COQ2, PHF21B, LRIG3, DHX15, MBTPS2, CPT1A, ALCAM, VEZT,
CS, NADK, TAF9B, WWP2, CCAR2, DLGAP1, VAC14, TEF, FTO, NFYC, STUB1, NIPSNAP2, SPRYD3, ULBP1, GPHN, CILK1, ZNF362, KIF15, BCLAF1, FANCD2, NTS, NUDT8, BCAS3, CDH4, TKT,
VEGFB, HMGN2, SETD5, DHX35, GRID1, OAZ1, KRR1, GSR, XPO1, SMYD5, PAIP1, PBX2, KMT5A, PIP4K2B, UTP18, MAGI3, NUDCD3, ZBTB12, DGLUCY, PWWP3A, SENP1, TARBP1, UGT8, BAD, TM9SF3,
FAF1, CHRM3, TEAD2, MTMR11, RALGAPA1, EIF2D, TAB2, OGT, MAN2C1, SCAF11, ZFP90, TMTC3, SHTN1, CENPP, HNRNPAB, EXOC6B, COBLL1, FAM169A, XBP1, LRIG1, EXOSC3, RAD54L, CARHSP1, KPNA3, PPFIA3,
EXOC5, RAB3GAP2, LMO4, EHBP1, NALF2, HMGA1, USP3, YIF1B, EIF1, KDM1A, SSRP1, SLC7A11, ANKLE2, HMGB2, MRPL24, KIF22, OTUD4, PRPF40B, GRAMD1A, LEO1, HNRNPH3, PPP2R2C, ID2, TDP1, XRN1,
AARSD1, PPA2, KAT8, IARS2, TRIM24, ARFRP1, PYCR2, ZSCAN29, ZNF692, PHKB, MSH6, ENTPD7, CCDC106, NCOA3, EXOC6, LENG9, NXPE3, DNAJC7, IDH1, SFSWAP, MPP3, DHPS, NDUFS6, PATJ, ARFGAP2,
RANBP3, MTMR4, PPP5C, PPP4R3A, XRRA1, AFG3L2, ID4, KLC4, SLC25A12, MID1IP1, PDS5B, USP1, ZNF219, SMARCD2, HEY1, ADCY8, PRPF40A, TARS1, MTMR2, CALN1, PHF14, TRIM16, RAD23A, SOX5, NIN,
SLC1A5, TRA2A, USP25, ARHGEF40, DPY19L3, FBXL5, SLC71A1, CLIP4, GMPS, SENP6, DOCK1, MAFG, TMCO4, SET, NR2C2AP, DPP7, CAMTA2, NRCAM, PMPCB, SYT12, ELAVL1, KCNS3, LARGE1, HDGF, FBL,
GATAD1, TSKU, MVB12B, TALDO1, BRSK2, HOOK1, ERP29, PPP2R5A, CUL3, MORC2, CRIP2, QKI, PSMD7, TXNRD1, NSMAF, SPNS1, PAX7, LRFN4, PPP6R2, EDIL3, HIRIP3, CTBP1, TRMT112, SLC16A14, RIMS2,
ST6GALNAC2, METTL4, MLLT10, ARRDC3, SMC4, PDGFA, ITGB5, AOPEP, HINT3, RAD9A, SLC9A8, GABRA2, PRKX, PCGF2, NUDT21, AKAP8, DCAKD, CEP135, GPC3, PDIK1L, MAP3K4, PPP4R1, GATD3, CYFIP2, ALDH1L1,
UCKL1, PJA2, CCDC91, DIS3L, PATL1, ASB8, COG7, AXIN1, SCFD2, IFT88, ARHGEF16, EIF4B, SNRPD2, SRXN1, ATP11B, DENND1B, NDUFAF4, SNRPA, DEK, THRAP3, SRSF6, CKAP4, ABCB6, SSNA1, TBC1D22A,
EYA4, GLI2, USP14, LRIF1, CAMKK2, ANKRD6, ASH2L, SLC25A32, TRIM44, PRPF19, MAP4K5, LRRC45, SEL1L3, MYO19, TMEM117, ALDH3A2, SECISBP2, B4GALT2, FKTN, FRMD4B, KIAA0319, UBE2M, LSM6, KMT2E, CALML4,
EARS2, ZNF580, ZNF263, DDX1, MIF4GD, CALCOCO2, PLPP2, FRA10AC1, PLK4, IMPACT, SF3B2, RNASEH1, CAMK2D, NR0B1, UBOX5, MCM6, ALG9, SPCS2, CSTPP1, KBTBD7, DHX30, RNF216, STIP1, NLN, ARL2,
TUBB, ZNF148, HSP90AA1, SNX13, TOP1MT, RYK, U2SURP, R3HDM2, PUM2, IRF2BPL, UIMC1, RPL3, ARSJ, MAP2K4, PDSS2, HCFC1R1, CTU2, TCF19, AKR1C1, TMEM106B, NRDC, NAGLU, SCMH1, ZFYVE9, POGK,
DLX5, HFE, CLN6, WRN, TBC1D14, CPSF6, SEPHS1, HNRNPA0, SLC25A2, MLH1, DDX41, CDK17, PTPN9, GTPBP6, HPS4, RAD51D, ZCCHC3, KDM4C, SRSF3, ARV1, MMS22L, SCPEP1, ACTR1B, NDUFS1, TEDC2,
GRB10, TBK1, HOXB9, CPA6, GRPEL2, PPAN-P2RY11, KLHL13, HSPD1, DNAJC14, FAN1, PUS7, HLCS, MAP2K5, FBXW5, PTHLH, GLE1, EIF2AK4, CPAP, NLRP4, HMGA2, VPS35, IFT38, DIAPH2, ATAD2B, SETD6,
XRCC1, UBXN2B, ARAP2, SH3GL1, SWAP70, TAF7
